etofylline-5467
Homo sapiens, Harmonizome dataset CMAP Signatures of Differentially Expressed Genes for Small Molecules

Set type: small molecule perturbation
Association: gene-small molecule associations by differential expression of gene following small molecule perturbation
Measurement: gene expression by microarray

Increased expression (99):
ALDH7A1 ALDOB ARHGEF11 AVPR1B BRF1 BRF2 BTRC CASP1 CCDC71 CDKN2A CHRNA6 CHRNE CLCA1 COL13A1 COL4A1 CORO2B CTNS DMTN DNAI4 DOP1B DTX2P1-UPK3BP1-PMS2P11 ECPAS ENTPD7 FGFR1 FMO5
FOXN3 FUT6 GLDC GNAQ GNS GPATCH3 GRIP2 HIVEP3 HOXA9 HYAL4 IL1R1 ITIH2 JAM3 KANSL1L KCNA5 KCNJ5 KCNN2 KIF25 KIR2DS1 LINC00597 LYL1 MAB21L4 MAP4 MIP MLANA
MRAS MTMR2 MYL10 MYOF MZF1 NKX2-2 NR3C1 PAPPA PCDH1 PCSK6 PHLDA1 PI4K2A PLA2G6 POU3F4 PPIL2 PPP3R1 PSTPIP1 PTGS1 PTPRF QTGAL RASAL2 RBFOX1 RBM3 RCN3 RECQL5
RETREG1 RRN3P1 SAP30 SCN3B SEMA7A SERPINA6 SHOX2 SIX1 SLC35D1 SMPD2 SOX9 SRSF7 ST6GAL1 STX3 TBXA2R TDRD1 TGFB2 TSFM VCL VWA5A ZCWPW1 ZER1 ZNF204P ZNF552

Decreased expression (97):
CRADD, SLC25A23, XK, WDR91, ZBTB39, FGGY, BCAS1, MOSPD3, XAB2, AARSD1, FBXL2, GUCY1B2, RNF126P1, SLC9A1, B3GNT4, ARID3B, LMCD1, FRAT2, RHBDF2, SMPDL3B, CNKSR1, TRABD, DGKZ, CHML, STK16,
PAFAH1B2, PISD, NIPAL2, CD83, GTF3C5, IFT56, PLEKHO2, TLR5, PRKCD, SPINK4, CNNM1, OGDH, ZNF282, NPFFR1, ACAD10, ARHGEF10L, CWF19L1, DFFB, NXN, HS3ST3A1, OR7E47P, LOC100287590, SNIP1, STEAP3, IRF1,
PRMT7, CTNNBL1, TRAIP, GMEB1, MED15, DSCAM, LGALS3BP, DHX57, APBB3, CHST11, LSM14B, KLF7, IL2, ZFHX3, F2R, B3GNT2, RP2, UBE2L6, BBS1, POMZP3, MAP1S, SLC12A7, PARD6A, MAST3, BMAL2,
LY6D, P3H1, ZNF639, EXOC5, SOWAHC, LZTS3, PGP, CHST7, LRP2, SOX3, PHLDA3, CCNL2, RIPK1, LCP1, BBC3, PACSIN3, CHD3, GMIP, TESC, ZC3H12A, IKZF5, ZNF212
